# Gvhd Syngeneic Transplanted Untreated GSE141663 1

Organism: Mus musculus
Source: Enrichr library RNAseq Automatic GEO Signatures Mouse
Set type: genes differentially expressed between conditions of a GEO RNA-seq study

Up-regulated or higher (250):
Actb, Actr2, Adam10, Aif1, Anxa3, Arf4, Arl6ip1, Arpc2, Arpc5, Atox1, Atp5f1c, Atp5pb, Azin1, B2m, Bax, Bcl2a1b, Bcl2a1d, Bmpr2, Bst2, Btf3, Calm1, Canx, Capza1, Capza2, Cbx3,
Cbx5, Ccl12, Ccl5, Ccnd1, Ccnd2, Ccng1, Cd52, Cd81, Cdc42, Cdkn1a, Cfh, Cfl1, Ciao2a, Cnbp, Coa5, Cox4i1, Cox6a1, Cox6c, Csde1, Ctsl, Ctss, Cybb, Dazap2, Dck, Dpy19l1,
Dpysl2, Dstn, Dynlt1f, Edem1, Eef1a1, Eeig2, Eif2s1, Eif3e, Eif4g2, Elob, Eps15, Erh, Exoc4, Fcer1g, Fth1, Fundc1, Gapdh, Gatm, Gdi2, Glipr1, Gm10123, Gm10182, Gm10275, Gm13394, Gm15500,
Gm15772, Gm28438, Gm29216, Gm2a, Gm4332, Gm9843, Gnas, Gnb1, Gng10, Gng12, Gpx1, H2az1, H3f3a, H3f3b, Hint1, Hmgb1, Hmgb2, Hmgn1, Hmgn2, Hnrnpa1, Hnrnpf, Hnrnpk, Cpd, Hprt1, Hsbp1,
Hsp90aa1, Ifi44, Il1a, Lars2, Lbr, Lgals1, Lgals9, Lgmn, Ly6e, Ly86, Lypla1, Lyz2, Marcks, Mbnl1, Mcm6, Mpc1, mt-Atp6, mt-Atp8, mt-Co1, mt-Co2, mt-Co3, mt-Cytb, mt-Nd1, mt-Nd2, mt-Nd4,
mt-Nd4l, mt-Nd5, mt-Nd6, Mt1, Mtpn, Mtrnr2l7, Myh9, Myl12a, Myl12b, Myl6, Nap1l1, Ndufa1, Npm1, Nras, Nucks1, Nucleolin, Nutf2-ps1, Oaz1, Oxct1, Pbk, Pcna, Pfn1, Pla2g4a, Plek, Pomp,
Ppia, Ppp6c, Prdx1, Prkar1a, Pros1, Ptma, Ptp4a1, Ptp4a2, Qki, Rab11a, Rab1a, Rac1, Ran, Ranbp1, Reep3, Rnase4, Rock1, Rpl13, Rpl13a, Rpl14, Rpl15, Rpl15-ps3, Rpl18a, Rpl19, Rpl23,
Rpl23a, Rpl24, Rpl3-ps1, Rpl32, Rpl37, Rpl37a, Rpl39, Rpl4, Rpl6, Rpl7, Rpl7a, Rplp1, Rplp2, Rps10, Rps11, Rps17, Rps19, Rps2-ps10, Rps20, Rps23, Rps23-ps1, Rps25, Rps26, Rps27a, Rps27l,
Rps29, Rps3a1, Rps3a2, Rps4x, Rps5, Rps6, Rps7-ps3, Rps8, Rps9, Samsn1, Sdcbp, Secisbp2l, Selenof, Septin7, Serp1, Spp1, Sh3bgrl3, Slc25a4, Slc25a5, Smc2, Snx2, Snx3, Sod1, Sptssa, Ssr1,
Stmn1, Stx7, Sub1, Sumo1, Tipin, Tmed5, Tmsb4x, Top2a, Tpd52, Tpm4, Tpt1, Tuba1c, Tubb5, Twf1, Txn1, Tyrobp, Uba52, Vamp3, Vdac2, Ywhae, Ywhaq, Ywhaz, Zc3hav1, Zfp367, Zfp706

Down-regulated or lower (250):
Srsf2, Styxl2, Dennd1c, Gramd1a, Coro1b, Arfgap1, Ip6k1, Tpst2, Trafd1, Ikbkb, Il16, Sh3bp1, Nopchap1, Gm20605, Zscan26, Scamp2, Slc12a9, Sirt7, Plod1, Slc25a45, Wbp2, Sat1, Cfap74, Tbx6, Selplg,
Csf1r, Pnpla7, Dtx3, Sgta, Gm17131, Tsc22d3, Safb2, Lmf2, Rogdi, Mfng, Eng, Arhgap27, Ppox, Slco2b1, 4833420G17Rik, Ankzf1, Rps6ka1, Laptm5, Otulinl, Ankrd23, Tpm3, Uckl1, Farsa, Col27a1, Usp35,
Rnf135, Tia1, Hdac10, Ppcdc, Adgrg1, Cnppd1, Sec61a1, Ctns, Mlxipl, Zfp691, Vsir, Vps9d1, Gmppa, Trim26, Ptafr, Vgll4, Hexd, Pck2, Vps52, Clk4, Shisa5, Itpripl1, Pnisr, Gfm2, Hps4,
Akap8l, Trim6, Pcyt2, B4galt3, Traf3ip3, 6030458C11Rik, Nprl3, Dus3l, Tmem119, Arid3b, Cdh23, Fam193b, Irf5, Slc44a2, Tnfrsf1b, Dhrs3, Luc7l3, Zc3h7a, Ints6l, Nfx1, Gdi1, Zfp868, Arhgap45, Tmem63a, Tbc1d17,
Ifngr1, Camta2, Ivns1abp, Dok3, Mau2, Pcnx2, Gm42927, Lpar6, Degs2, Fnbp4, Luc7l, Trem2, Pyroxd2, Htra2, Rasa4, Gigyf1, Slco4a1, Dus1l, Accs, Gm28035, Usf1, Abcc5, Brat1, Zcchc7, Msh5,
Snrnp70, Anks3, Srgap2, Isyna1, Prmt2ip, Gmip, Arfgap2, Aup1, Snapc4, Prkcd, Pnn, Lrrc45, Ddx17, Pla2g15, Thap3, Flcn, Ccnl1, Susd3, Cyth4, Gga3, Pald1, Slc2a4rg-ps, Numb, Il10ra, Fmnl3,
Dalrd3, Czib, Cyp27a1, Dynlt1c, Zkscan3, Sugp2, Prpf38b, Clk1, Srpk3, Tmem86a, Adap2, Rgl2, Themis2, F11r, Kcnd1, Sfi1, Pik3cd, Paqr7, Metap1d, Ddx5, Sgsh, Pknox1, Tmem181b-ps, Plod3, Srsf5,
Supt20, Tmem181a, Trmt1l, Srsf11, Fes, Ctc1, Slc11a1, Matk, Prpf39, Adrb2, Arhgap4, Arhgap22, Atg101, Ccnl2, Ccnt2, Pias3, Gal3st4, Tmem214, Ing4, Arap3, Arrdc1, Hbp1, Arhgef40, Ampd2, Nisch,
Srrm1, Cd37, AC149090.1, Exosc5, Mgat1, Ogt, Slc25a37, Dpf2, Rbm25, Gsdmd, Gpr108, Tlr12, Dido1, Unc93b1, Taf1c, Zfp36, Zfp263, Leng8, Rbm5, Fgd2, Luc7l2, Whrn, Uba7, Btg2, Unc5cl,
Traf5, Snhg11, Tcirg1, Pnpla2, Gm17132, Cln3, Zfyve27, Rbm39, Slc46a1, Csad, Wsb1, Rhoh, Gm11400, Fgd3, Cnpy3, Miip, Cyp4f13, Spns1, Gtpbp2, Nfam1, Irf3, Usp2, Arglu1, Slc35f6, Mdm4

Study: GSE141663
